# Proteomic Helper 17 Itreg GSE104152 1

Organism: Mus musculus
Source: Enrichr library RNAseq Automatic GEO Signatures Mouse
Set type: genes differentially expressed between conditions of a GEO RNA-seq study

Up-regulated or higher (250):
Zfp512b, Prkcb, Prkcq, Stxbp5, Satb1, Apol7e, Magee1, Blvrb, Pabir2, Skap1, Nectin1, Fam107b, Rbl2, Rsbn1, Plxnb1, Pfkm, C2cd3, Ctdsp1, Rab39b, Fos, Rab43, Ctbp1, Dhrs1, Ctdspl, Bicdl1,
Tshz1, Epas1, Ggt7, Agbl5, Fkbp5, Oaz2, Akt2, Cd28, Pml, Dap, Etv6, Cmtm4, Cnn3, Cbx6, Maml3, Slain1, Gm42785, Zfp53, Trim21, Gpr174, Rnf38, Hook1, Rcor1, Zfp87, Zc3h12d,
Kctd12, Saxo6, Selenow, Pkp3, Sfmbt1, Eeig1, Adgrl1, Aldh5a1, Elf1, Itm2a, Rest, Castor2, Timeless, Rev3l, Plekhg2, Zfp821, Gsr, Rtn4rl1, Rab11fip3, Eml3, Zbtb14, Plekha5, Rapgef2, Ubn1, Gfi1,
Usp38, Cd27, Amigo1, Aig1, Mrtfb, Dipk1b, Jakmip1, Maml2, Rnf157, Ahcyl1, Axin2, Them6, Asap1, Spg21, Mapk14, Kbtbd11, Gltp, Tram2, Slc52a3, Stk26, Ep300, 2610008E11Rik, Hp1bp3, Pgm2, P4htm,
Egln1, Ctdsp2, Ablim1, Egr1, Nanos1, Cand2, Psip1, Sash3, Zfp287, Slc25a23, Hif1a, Abcb9, Natd1, Gprc5b, Zfp382, Pou2af1, Lims1, Card10, Pofut4, Rnf19a, Cd34, Ptpn13, Rela, Dlg3, Atn1,
Kcnmb4, Lsr, Sigirr, Trim37, Pafah1b3, Acsf2, Borcs6, Vangl2, Bnip3l, Exoc6, Pde5a, Sord, Phlpp1, Arhgef18, Abtb2, Dzip1, Gmfg, Vat1, Bcl7a, Zfp664, Zbed6, Gbp2, Acbd4, Mmp15, Ms4a6b,
Gimap4, Oxsr1, Tfdp2, Cyld, Camk2d, Unc119b, Zhx3, Ehd3, Cbarp, Samd1, Plcxd1, Sos1, Ksr1, Pias1, Cdyl2, Fam168a, Sumo3, Stom, Fut8, Ankmy2, Chst2, Gm45208, Plekhh3, Phactr2, Zfp707,
Ppp6r2, Tti1, Six5, Helb, Slf2, Map3k9, S100pbp, Slc15a2, Rbl1, AB124611, Rhobtb2, Gm8369, Shfl, Armcx6, Fbxo21, Hadh, Arhgef10, Stoml1, Abhd8, Zmym3, Cblb, Map3k5, Phf21b, Grk6, Acss2,
Tacc1, Pygb, Tmem106c, Ripor2, Ttc3, Smg6, Tbc1d24, Matk, Enpp4, Hcn2, Cnn2, Ddx11, Chd7, Elmo2, Eid1, Ralgps2, Cplane1, Sik2, Tiam1, Tmem263, Ccdc92, Ssbp3, Zkscan17, Unc13a, Gm15443,
Nemp2, Fbxw10, Raph1, Zbtb12, Cbx8, Nod1, Aldoc, Samd10, Tspan3, Ccsap, Phtf1, Cic, Map3k12, Phf13, Rnf216, Sipa1l1, Trbv30, Krabd3, Zfp41, Bhlhb9, H2-Ob, Evl, Cep164, Scml4, Papss1

Down-regulated or lower (250):
1110032F04Rik, 6030468B19Rik, 6430571L13Rik, Acox1, Acsl6, Acvr1, Adpgk, Agpat3, Agpat5, Aif1l, Akr1c18, Amz1, Angptl2, Anks1, Anxa3, Ap1s2, Areg, Arhgef40, Arl4a, Arrdc3, Atp1a2, Atp1b1, Axl, Bcap29, Btbd19,
Btg3, Bud23, Casp8, Ccdc71l, Ccl20, Ccr6, Ccr8, Cd109, Cd2, Cd38, Cd40, Cdc14a, Cdc42ep4, Ceacam-ps1, Ceacam15, Cebpb, Cfap418, Chchd2l2, Cish, Cmklr1, Coxfa4l3, Cradd, Csrnp1, Cx3cr1, Cxadr,
Cyp26a1, Def6, Dennd2b, Dgkh, Diablo, Diaph2, Dnaaf5, Dnmt3b, Dock4, Dpcd, Dsp, Dusp4, Dusp5, Ece2, Eci1, Efcab8, Eif2b3, Elp5, Engase, Ergic1, Erp29, F2r, F2rl2, F3, Fbxo30,
Fchsd2, Ffar4, Fgd6, Fhl2, Fhod1, Fktn, Fmnl2, Fmnl3, Foxp3, Frrs1, Fut7, Gap43, Gapvd1, Gcnt2, Gcsh, Gdpd5, Gm17641, Golga7, Gpbp1, Gpr4, Gpr55, Grap2, Gsto1, Gtf2b, Hbegf,
Hemk1, Id1, Ier5, Ifi35, Ifit3, Ift57, Ikzf4, Il18rap, Il9, Inpp5b, Inpp5d, Insig1, Irf5, Irf8, Irgm1, Jcad, Kcnk6, Kctd11, Mpp1, Kif3b, Klf9, Klhl2, Kras, Krt83, Kynu,
Lair1, Lhx6, Lipe, Lmna, Loxl4, Lrp8, Lrrc32, Lrrc66, Lta, Lxn, Maged2, Mapkapk3, Marcks, Mettl13, Mgat4a, Mical2, Mier3, Mnat1, Mpzl1, Mrps18b, Myl12a, Myof, Nat10, Nav1, Ncf1,
Ndrg4, Nek6, Nenf, Nfatc4, Nhs, Nhsl2, Nol4l, Nop16, Npas2, Nupr1, Ogdhl, Pak1ip1, Papln, Papss2, Pdcd2, Pde4a, Pdgfb, Pfdn1, Phldb1, Pigr, Pik3r1, Plagl2, Plau, Plekhh1, Plscr2,
Rbp4, Ppard, Ppid, Prps1, Rag1, Rai1, Rcan3, Rcc2, Rgs3, Rhob, Rhoq, Rmdn3, Rnf11, Rnf19b, Rreb1, Rrp9, Rxylt1, Sardh, Cd36, Scd1, Sema4c, Septin9, Serpinb6a, Sh3bp5, Slc15a3,
Slc17a5, Slc19a1, Slc27a6, Slc43a3, Slc9a2, Slc9b2, Socs2, Sos2, Specc1, Sphk1, Src, Srp14, Ston1, Stxbp6, Taf4b, Tead1, Tent5a, Tes, Tgfb1, Tlr2, Tlr7, Tmem121b, Tmem135, Tmem150a, Tmem19,
Tmem65, Tnfrsf13b, Tnk2, Tppp, Traf4, Traf6, Treml2, Ubl3, Ubl7, Usp22, Vdr, Wdr46, Wdr59, Wdr74, Wdr77, Wls, Wnt10b, Xpr1, Ydjc, Zbtb5, Zc3h12a, Zcchc9, Zdhhc14, Zfp706, Zfp944

Study: GSE104152
